Organism: Homo sapiens
Source: Harmonizome dataset LINCS L1000 CMAP Chemical Perturbation Consensus Signatures
Set type: small molecule perturbation
Association: gene-small molecule associations by differential expression of gene following small molecule perturbation
Measurement: gene expression by L1000 assay

Increased expression (263):
RNF167 HSD11B2 ITFG1 ARHGAP44 PLPP1 FAIM2 NR2F1 CHP2 NEBL CD177 NXPE4 A1CF CCT5 CSNK2B MAML3 ELAVL2 SERPINI1 CTNNA2 ADH1C FABP1 VIPR1 ACAD10 CCL13 PGAP2 CEACAM1
FRZB CADPS SERPINB5 KDR CDH1 DAXX VSNL1 IL17RB NFATC3 AQP3 SLC18A2 DNAJC12 ASPN TBX2 SIRT3 PTN SDC1 LRFN4 TNFRSF21 COPS7A SELENOP AOC1 PPEF1 DIPK1A RET
SNAI2 KIFAP3 DCLK1 TCIM MS4A12 WDR7 MMP28 CD27 SLC17A6 STIM1 EDNRA ENTPD5 AVIL PCSK1 PODXL SNX7 TGM4 CCN2 ZNF804A CRABP1 LRRC19 DST OLFML2A TSHZ2 ADIRF
ITPR2 TPD52 PROZ ECM2 PKLR PFN1 SYP RNF186 CWH43 PCDH12 PID1 CNNM2 TIE1 FXYD3 CXCL14 LPAR6 TFCP2L1 EPB41L4B AQP8 SRCAP PSME3IP1 ANKH EXPH5 A2M ESRP1
PIK3CA MARCKSL1 CELF3 NAV2 FZD5 AMT ELF5 NEDD4L SOWAHC GAPDH KHK PAK1 SORD KCNH2 GRIK1 CXADR TMPRSS5 TNFRSF11A RASGRP3 TP53I11 QDPR ARHGEF9 EHF AHCYL2 RTN1
SPATS2L SLIT2 CRABP2 CHST1 RAMP2 CCDC71 THY1 CLDN6 CAMK2N1 CA4 FGF1 BCAS1 OSBPL10 CHGA ECEL1 ATP2C2 FTO AUP1 AMPH ESRRG APOM CX3CL1 TRIM29 EPN3 XYLT1
PDIA3 TRIM36 PDGFD GSTA1 UBE2J1 KCNK12 TGFB3 GLUD1 C5orf22 H2BC5 NOTCH1 SRSF6 PCOLCE2 PBX2P1 ITIH2 PPARG MAGI2 GTF2H4 SLC43A1 CLDN8 KLK1 CYP4F3 SEPTIN10 AFTPH IRF6
PHLPP2 SHANK2 MFGE8 PLCL1 DPY19L1 CEACAM7 PIGN CDK14 MAZ VEGFD STAC PAH UGT2B17 VPS9D1 EPOR SEZ6L2 YWHAZ NID1 GCG ITGB1 TMEM35A IDO1 RASA1 GIPC2 HOMER2
ELAVL4 LSM14A CDH5 JCHAIN GDPD2 MLXIPL HPGDS KCTD14 SLC39A8 SORBS2 PHLPP1 STARD5 MORF4L2 HMGCS2 MARCHF6 ZNF195 MXRA5 MAST1 OVOL2 PPP2R2B TRAPPC10 AIPL1 TP53I3 MYO15B GPR87
SPOCK2 CAST SLC30A10 AGPAT1 DLGAP4 SELENBP1 YWHAQ LEFTY1 RHOG SCN1A NR1I2 CNTNAP2 PTPRO SIDT1 H2BC9 SLC22A6 CHGB DKK3 DNAJC15 GREM1 TAF10 RGCC TRPV6 RIC3 EAF2
KIF3C TAGLN SNCG GNG3 CPE ASS1 TLN2 CARTPT TNFRSF17 NEFM OSBPL3 ELAPOR1 GAP43

Decreased expression (338):
EN2, POMT1, PMFBP1, DSCAM, SLC1A6, WDR91, ACTN2, ANXA13, PRKCQ, RPL3L, HSPB7, PPP1R1A, TRIM32, SRC, MYOZ3, HSPB6, NYNRIN, CACNA1H, CTRC, E2F2, TFDP3, DDX43, PKD2, APOBEC2, ZNF778,
SPINK2, LYZL6, ATP6V1D, PLA2G2E, PRAMEF11, PRDM16, HAVCR1, SSX3, TGFBR2, CKMT2, DUSP13B, ADAMTS1, CNOT4, CACNG1, PHKG1, VCX2, ABCD4, SH2D3C, MAP3K1, GP2, PKNOX2, CLDN18, TRRAP, PAK6, NR3C1,
CHM, ODF1, CCR7, PLA2G3, ABI3BP, CPN1, UIMC1, DBF4B, TTC22, AFF1, CEP57, MTPAP, GRB2, SHBG, TEX30, LIM2, SLC22A1, ADSL, NOTCH2NLA, NUDT11, STEAP1B, PLA2G2D, PRSS1, HPS4, SMARCD3,
MYRF, CADM3-AS1, ELMO2, SLC46A3, MRE11, BRS3, AGRP, CRNN, GNB1L, CASQ1, CCDC57, CCN6, NUBP1, MYL3, NR0B1, OR2H2, GPR52, HOXA1, ZBTB25, DNTT, SOX30, NLRP1, EPHB1, MYH2, SYNPO2L,
DCAF4, HOXC8, DHTKD1, CENPM, ANKRD2, TPM3, C22orf31, GJD2, TRPC3, RTF2, L2HGDH, DGCR11, TCL6, FAM30A, TOP3B, HSD17B10, DLD, HDHD5, GP1BA, ATP2A1, LDHB, IRF4, CA8, GEMIN7, ABHD18,
TNPO1, SPX, GRAMD1B, MAPKBP1, MYL6B, GATA4, PTCH2, CELP, CSRP3, CYBC1, LRP8, TK1, PRM1, MCM10, NXN, KHDRBS2, KCNAB3, GNA12, PRRG1, TNNI2, ZFP36L1, ADRB3, NCAPD2, GP6, FBXW4P1,
IFT81, SH3TC1, CPA2, SYNE3, TNNI1, ANGPT4, WNT1, CEBPD, BUD23, PYGM, PRKN, MTMR1, CTRB2, MYF6, MPG, F2R, TRDN, LRP6, NCAPD3, DISC1, ITGB3, ZAP70, DHX40, ETV3, TM4SF4,
CTNNA3, SPAG11B, PPP1R2C, SNX19, MITF, DYNC2I1, EIF3I, DPH5, SIRT5, ZNF248, MLYCD, AMELY, ABI2, MUC5AC, ADA, DAPK1, MAGEA10, MYOZ1, GKN1, BBS4, NRG2, DIP2A, SLC38A12, QRSL1, SCUBE3,
UBXN6, MNAT1, FLNC, PADI3, HTR1B, PSG2, FHL3, HRC, SCN5A, GLDC, FKBP15, MYH7, HNF1B, HS3ST1, NUP85, TSPAN14, SIRPG, CD300A, CMA1, CAPN10, AMBN, BCL2A1, KLHL29, SH2B2, DENND6B,
PLIN3, CTBP2, TESC, VIM, MAGEA4, TFEC, FYCO1, PAFAH1B2, MRPL16, ASB8, LENEP, MN1, TMEM168, DNAL4, KIR2DS4, EIF4ENIF1, AKAP6, CAV3, GABRB2, MYH1, RARB, MYOZ2, CAND2, FRG1, FIRRM,
GPR50, RASSF8, GPR88, BUD31, SHANK1, VPS72, RAB36, TSPY1, CDC45, ZNF467, RBMS2, PHACTR1, SAP30, OBSCN, MYH6, CIDEA, TASL, SCAF11, IL9R, FHL1, COG5, GRK1, MAGEC1, CPAP, GALNT11,
TUBB1, SSTR5, SYNE1, BTNL2, PLSCR2, BID, DRD1, PLEKHO1, CRYGA, USP32, MECP2, CHAT, PRDM11, COL19A1, RSPH14, SGSH, PMS2P4, TRAPPC9, GNG11, NKX3-2, NDUFA5, EFR3B, FUCA1, ACTR5, COLQ,
ZNF276, PCNX1, MYL2, GGA3, FIS1, SLC5A4, GRAP2, BNC2, TNFAIP8, C2CD5, GAS7, ROS1, DLEC1, MYOM1, BPHL, MSANTD2, S100A8, HYDIN, CD48, PDE11A, ATXN2L, CASS4, UQCRH, PXDN, KRR1,
EFHC2, MYOC, CLINT1, GLRA2, ALX4, RGS9, ZHX3, ERICH1, SIM2, NTM, DIAPH1, MCUB, ELOA

Gene list: BRD-K63270352
